Organism: Homo sapiens
Source: Enrichr library LINCS L1000 Chem Pert
Set type: genes differentially expressed after treatment with a drug or compound
Resource: https://clue.io/

Up-regulated or higher (47):
- ABCC6 (ATP binding cassette subfamily C member 6)
- CHRD (chordin)
- PMP22 (peripheral myelin protein 22)
- PTGES (prostaglandin E synthase)
- ASRGL1 (asparaginase and isoaspartyl peptidase 1)
- DZIP1 (DAZ interacting zinc finger protein 1)
- PCLAF (PCNA clamp associated factor)
- C2CD5 (C2 calcium dependent domain containing 5)
- LMO4 (LIM domain only 4)
- EI24 (EI24 autophagy associated transmembrane protein)
- IRS4 (insulin receptor substrate 4)
- CYP2E1 (cytochrome P450 family 2 subfamily E member 1)
- IL17RC (interleukin 17 receptor C)
- ADCY9 (adenylate cyclase 9)
- ST3GAL6 (ST3 beta-galactoside alpha-2,3-sialyltransferase 6)
- CD3E (CD3 epsilon subunit of T-cell receptor complex)
- ITGB3 (integrin subunit beta 3)
- CFAP410 (cilia and flagella associated protein 410)
- GOLGA1 (golgin A1)
- KRT31 (keratin 31)
- ATP6V0E1 (ATPase H+ transporting V0 subunit e1)
- EPM2A (EPM2A glucan phosphatase, laforin)
- DYNC1LI2 (dynein cytoplasmic 1 light intermediate chain 2)
- EPS8 (EGFR pathway substrate 8, signaling adaptor)
- USP14 (ubiquitin specific peptidase 14)
- NPBWR2 (neuropeptides B and W receptor 2)
- FAM234B (family with sequence similarity 234 member B)
- HSD17B11 (hydroxysteroid 17-beta dehydrogenase 11)
- AMACR (alpha-methylacyl-CoA racemase)
- FBXL12 (F-box and leucine rich repeat protein 12)
- APEH (acylaminoacyl-peptide hydrolase)
- HNRNPH2 (heterogeneous nuclear ribonucleoprotein H2)
- SNCA (synuclein alpha)
- PTK2B (protein tyrosine kinase 2 beta)
- PPP2R5D (protein phosphatase 2 regulatory subunit B'delta)
- TRIM13 (tripartite motif containing 13)
- AOX1 (aldehyde oxidase 1)
- BAZ2A (bromodomain adjacent to zinc finger domain 2A)
- PENK (proenkephalin)
- NR2F6 (nuclear receptor subfamily 2 group F member 6)
- ANK1 (ankyrin 1)
- CDK1 (cyclin dependent kinase 1)
- PRR14 (proline rich 14)
- STK10 (serine/threonine kinase 10)
- HDGFL3 (HDGF like 3)
- APOE (apolipoprotein E)
- ADH5 (alcohol dehydrogenase 5 (class III), chi polypeptide)

Down-regulated or lower (18):
ADAM5 ASS1 CA12 CCDC15 CDC14A CEP135 CLCN7 DEGS1 E2F4 EIF5A2 HLF HLTF MTCL1 MYL9 SLC35F2 STAT5B TFDP1 TOR1A

Gene set: CPC013 MCF7 24H-BRD-K16541732-10.0
